Gene list: 3hr promethazine
Species: Rattus norvegicus
Database: Enrichr library TG GATES 2020
Set type: genes differentially expressed in rat or human cells and tissues after a compound
Resource: https://toxico.nibiohn.go.jp/english/

Genes (314):
Abcc4, Abcg2, Abhd3, Abhd5, Acer2, Acer3, Acmsd, Adora2b, Adss1, Ahctf1, Ak4, ALDR5, Amot, Ankrd33b, Anks4b, Anxa3, Apaf1, Apbb2, Por, Aspm, Atp1b1, Atp8b1, Aurka, Avpr1a, Axin2,
Baiap2l1, Bfar, Bub1, C1h9orf40, C2h4orf46, Card10, Ccdc6, Ccl26, Ccnb1, Ccser2, Cdc20, Cdc50b, Cdca8, Cdk2ap2, Cdkl5, Cemip2, Cenpf, Cep70, Cflar, Chd7, Chmp4c, Cib2, Cisd2, Cks2, Cldn25,
Clec14a, Cmya5, Crls1, Csnk1d, Ctsl, Cttnbp2nl, Cyp1a1, Dact1, Dcaf13, Dipk2a, Dnajb5, Dock10, Dstyk, Dtx4, Dusp6, Ect2, Edc3, Edem1, Eepd1, Eif2ak1, Eif4ebp2, Eppk1, Eprs1, Espl1, Exosc3,
Ext1, Ezh2, Fahd1, Fastkd5, Fat1, Fat4, Fbxo33, Fkbp5, Flvcr2, Fmo2, Fmo3, Fmo5, Fnip1, Foxh1, Foxo1, Frat2, Fubp1, Fzd1, Fzd4, Gabpb1, Gadd45b, Gata4, Glt1d1, GM4961, Got1,
Gprasp3, Gpsm2, Gramd4, Hacl1, Hcfc2, Hdgf, Helz2, Hes1, Hip1, Hsd17b6, Hycc2, Id3, Idi1, Ier3, Igfals, Igfbp2, Il18, Il1a, Il1r1, Il6r, Inhba, Ints6, Ip6k2, Irf2bp2, Irf9,
Irx1, Itga6, Kcnh1, Kcnj8, Kif20b, Kif22, Kif2a, Klf10, Klf13, Klf15, Knstrn, L3hypdh, Lama3, LOC100912151, LOC102555400, LOC290071, Lpar6, Lpin1, Lrrfip1, Lurap1l, Maf1, Maff, Map3k14, Mast3, Mcm10,
Mdc1, Med13, Mertk, Mettl2a, Mfsd2a, Mid1ip1, Mis12, Mki67, Mknk2, Mpeg1, Mt2, Mtmr7, Mtss1, Myc, N4bp2l1, Nectin2, Nedd9, Nfe2l2, Nfyb, Nos1ap, Npl, Nr1i2, Nrbp2, Nrip1, Oard1,
Onecut2, Osgin1, Pabpn1, Pak1ip1, Palmd, Pbk, Pcdh18, Pcsk9, Per1, Pfkfb1, Pigu, Pkdcc, Pla2g12a, Plekha8, Plekhf1, Plpp3, Poglut3, Popdc2, Ppara, Ppargc1b, Ppcs, Ppp2r1b, Pptc7, Prdm10, Prelid2,
Prkag2, Proser2, Prr12, Ptpdc1, Pxmp4, R3hdm2, Rapgef4, Rapgef5, Rasgef1b, Rbm14, Rbpj, Rcan1, Rcan2, Rdh5, Rell1, Retreg1, Rffl, Rfx5, Rhof, Rhpn2, Ripk4, Rnf144a, Rnf144b, Robo2, Rprm,
Rsrp1, Rtp3, S1pr2, Saxo6, Scnn1a, Sdc4, Sds, Serpina7, Sfpq, Sgk1, Shcbp1, Shld2, Siva1, Skida1, Slc10a2, Slc16a1, Slc16a10, Slc22a23, Slc25a15, Slc25a25, Slc25a32, Slc34a2, Slc38a2, Slc41a3, Slc7a2,
Slc7a5, Smtn, Snapc1, Sorl1, Sowahb, Sox4, Sox6, Spc25, Spring1, Spsb1, Sptbn2, Srek1ip1, Srsf4, Srxn1, Stambpl1, Stat3, Stau2, Ston2, Tacc3, Tbc1d14, Tcf7l2, Tdo2, Tent2, Tent5a, Tfec,
Thoc5, Timeless, Tirap, Tmem252, Tmem43, Tmprss2, Tnfrsf11a, Tp53i13, Tra2a, Trib2, Tsku, Tuba4a, Tubb2a, Tvp23a, Twnk, Ube2c, Ube2g2, Ugcg, Unc5cl, Usp2, Usp42, Vars1, Vgll4, Vldlr, Wasl,
Zbtb4, Zcrb1, Zeb2, Zfp189, Zfp354a, Zfp568, Zfp580, Zfp608, Zfp697, Zfp933, Zmym1, Zmynd19, Zmynd8, Znrf2
